Organism: Homo sapiens
Source: Enrichr library Drug Perturbations from GEO 2014
Set type: genes differentially expressed after treatment with a drug or compound
Resource: http://www.ncbi.nlm.nih.gov/geo/

Up-regulated or higher (533):
CCT4, 221798_X_AT, IDH2, OXA1L, PRMT1, LRRC59, PARK7, GABARAPL2, FXR1, MKNK2, CCNB2, UBC, PRKACB, GNPAT, LAPTM4A, SNRPG, ZNF266, PFDN5, RPL18, HNRNPC, MRPL57, RACK1, LUC7L3, IK, TXNL4A,
RPL36, BIRC5, TCF7, EDF1, BNIP3, RPL13A, TTF1, MCM5, PSMD13, OAZ1, PSMA6, MSL1, EIF3L, ACTR2, ATP5PO, MLEC, ATP5MC2, ESPL1, COX5B, H2AZ2, CDC42, ECHS1, CSNK2A2, COX6A1, EEF1A1,
USP1, LRRFIP1, CELF2, ATP1B3, NDUFA1, EBP, GLG1, FNTA, PDHB, UBE2E1, XRCC6, ROCK1, VPS35, BPTF, PMPCB, RUVBL2, EIF3E, CENPF, NASP, UTP3, PPIG, NDUFB8, MAGED1, ANXA11, TFDP2,
GTF3A, GLYR1, PSMA1, MYL12B, IGFBP2, HPF1, MED1, APRT, GDI2, HSD17B7, H4C3, CDKN3, DPP8, BOLA2B, EIF3K, CHI3L2, TMSB4XP8, RRM1, SAP18, SYNE3, CENPA, ACP1, NDUFA2, RPL10A, H3-3B,
DDX50, GTSE1, ALDOA, LSM3, CNPY2, CDCA4, DHFR, PTPRC, GATA3, ITM2A, BRD2, RPL34, SEC11A, COPS3, PRPF40A, ARHGAP15, RPS11, TNPO2, C6orf62, UQCRH, RPS3A, IGBP1, RBCK1, SMYD2, CENPU,
PEX5, SND1, YWHAB, DSTN, BARD1, BUB3, SFPQ, ERGIC2, NPM1, COX7B, LAPTM5, RPS20, RPL6, TKT, KIF5B, CALM1, CCNG1, CCT7, ANKRD49, KIFC1, PCNA, PABPN1, ATP5ME, SF3B5, LTA4H,
RNASET2, H2AX, COX6B1, ADK, CD99, CYFIP2, LSM7, ARPC5, IFITM1, CDC25A, PTDSS1, UBL5, CDC20, UBA52, RO60, PGK1, FH, TMSB10, ACTN4, GLRX5, ANP32B, NMT1, RBPJ, ICAM2, COX7A2L,
JPT2, GUSB, DARS1, IPO7, FAM111A, OLA1, COX7A2, PRPSAP2, RPL8, NSA2, COXFA4, TCP1, PSMD4, TOMM70, DDX17, PSMD14, TMA7, COX5A, FDFT1, MOB1A, ATP5MJ, FAM162A, ALDH1A2, NARF, KIF2C,
ITGB2, POLR1D, NOP53, TIMM8B, HSPB1, PEBP1, NUCB2, PGM1, ETF1, FTL, PHF20, TALDO1, HAX1, FANCI, CD3D, ETFB, BTF3, NDUFC1, ZFR, IFI16, RPL37A, RPS6, UGP2, USO1, ZNF160,
ADSL, JARID2, RPS25, SLC25A5, EIF3D, TUG1, ARPC2, SRSF3, ATP5F1C, CFAP20, BNIP3L, ATP5PB, FUS, NME1-NME2, PRPF19, ATP5IF1, DDOST, REXO2, VDAC3, EIF3H, COPB2, RPL21, NELFE, CCDC28A, ALDH9A1,
RFX5, SOD1, FDPS, UBE3A, OXCT1, HNRNPA3, PHB1, CTNNBL1, CLIC1, RPS24, SEPTIN9, PDIA6, SSR2, TTK, SART3, CD164, SRPK2, PSME2, PRR11, UFC1, HJURP, PSMB1, TRA2B, HINT1, FNBP1,
ATP5PD, SUPT4H1, AURKA, NDUFA9, EPRS1, TOP2A, RCC1, IRAK1, CHCHD2, SRI, SIVA1, RPL14, USP48, NACA4P, COPB1, RPL38, BUD31, CLTA, SEM1, PPP2CB, RPS15, ZNF24, NOP56, RPL13AP5, RPLP2,
ECI2, CCNI, H2AZ1, PSMB8, DTL, ERP29, NDUFA13, UBE2C, UBXN4, AKR1C3, GPI, CD53, COX6C, PAICS, GBE1, PTPN2, RPL3, DECR1, TMEM59, ENO1, MRPL16, TRMT112, GMFG, RPL10, UQCRFS1,
RPL23, MDH1, RAC1, SNRPE, FKBP3, SLC25A6, MTF2, COX7C, RPL26L1, RPN2, SRSF9, EEF1B2, CDK1, HIPK2, SNURF, RBBP7, ARL6IP1, LOC728026, EIF3A, NOTCH2NLA, NDUFS6, ANXA2, POMP, IDH3B, HNRNPDL,
CKAP2, RPL35A, NDUFS4, DHX15, ADA, UFD1, PLK1, RPL31, HADH, RWDD1, EIF3G, SRSF5, PRDX4, AKR1B1, ZBED5, DYNLRB1, RPS15A, HSD17B10, BAZ1B, VAMP3, RPS10, CDC123, SNRPD3, FTH1, DNAJC9,
RAD23B, TAF7, NDUFAF3, COX11, PAPSS1, ELOC, RPL32, PSMC1, EIF3F, ANKHD1-EIF4EBP3, ATP5MF, PTTG1, CIRBP, GOLGA8H, RPS7, WNK1, EIF1, UQCR11, LAMP1, EIF2S1, SCAF11, PPIB, RNF187, SAT1, ATP5MC1,
RPS9, SNHG32, RBBP6, NUSAP1, GLO1, MZT2A, EEF2, TNPO1, MACF1, EEF1D, DCTN2, RAP1B, PIN4, ISG15, CBX1, CCNB1IP1, CDKN1B, SUZ12, ASS1, CCT3, PSMA7, PDCD4, PSMB7, TMBIM6, PSMD6,
RPL5, PRDX2, TBCA, FBL, ANP32A, SLC35E2B, PSMD9, RALBP1, RAN, U2AF2, UQCRB, GNAS, RPS28, CERS2, GTF2B, SNRPA, KLHDC2, METTL5, HNRNPA0, PCNP, MRPL23, RPL7A, RPL9, GOT2, SEC31B,
NUP62, PSMB4, SDHB, PLAC8, NCOA4, RPS18, TXNIP, RPL19, KIF20A, VEZF1, THYN1, PBK, NDUFA6, SRF, BID, GSTO1, HNRNPD, PTTG1IP, NDUFB3, NDC80, GUK1, RPS8, SUCLG1, EIF3B, UXT,
CLEC11A, CD3G, HDAC1, TTC3, H3P6, CEP57, HMMR, RPL12, TAX1BP1, NCAPG, SNRPA1, DYRK1A, CKS2, RPL24, ADD3, PRKCB, ATXN10, RPS12, RPS3, TUBB4B, KPNA2, COMMD3, TOP1, RPL36AL, TENT5A,
WIPI2, NDUFB4, RPL13, ZMYND11, LCK, MRPS18B, SH3BGRL, RPL23A, SAC3D1, ARHGEF6, RRM2, RBMS1, RPL4, PCLAF, TPT1, RPS19, CKS1B, PABPC3, SNRPD2, SERF2, IARS1, HLA-E, DENND10, RPL27A, SNX3,
RAB2A, FKBP11, RPL35, DCLRE1C, ZMYND8, STAT3, RPL15, HSD17B12

Down-regulated or lower (774):
SLC25A11, USP22, SRPK1, FKBP5, OAS3, PUM1, RPL27, SLC7A1, C1QBP, RPSA, MAPK14, PMAIP1, CSNK2A1, MAT2A, SLC19A1, HS6ST1, MCM4, SINHCAF, EDEM3, DIAPH1, CCNK, PROSER1, NRAS, CNOT8, MARS1,
TPI1, SIGMAR1, NF1, ZNF609, GSE1, EIF3CL, MRPL11, DHX9, TM9SF4, SEPTIN2, TMED2, XPO6, PTPN11, EZR, MAPK1, RPLP0, TPR, HGH1, CYCS, PKP4, SF3A2, E2F1, NEK9, SAP30, ORAI2,
EI24, ILF3, HCFC1, WAC, RBBP4, NPIPA1, SPTBN1, FOXRED2, NAP1L1, TMED5, 217379_AT, CD4, MT1H, TM9SF3, AP2B1, SIAH2, MCAM, GALNT2, RHOD, YBX1, ELK1, NOTCH2, UBE2S, DDX11, CCNA2,
ZC3H11A, TPM4, PSAP, KLHDC3, CALR, COPA, TMEM248, APLP2, KIR2DL5A, FOXO3B, PTBP3, NME1, PICALM, SIRT3, SRM, CHAC1, RAD54L2, FKSG49, SRSF2, ACTBP9, SREBF1, RBM23, SLC30A5, ARF3, PPA1,
NBPF10, SF3B4, B2M, SEPTIN8, PPP6C, ITGA6, AKT1, MTA1, JTB, TSPAN3, UBE2I, AF113008, KPNA1, BRD4, FAXDC2, APBB1IP, G6PC3, SBF1, RAB11B, ARF5, EFCAB14, RALGDS, SOX4, OGDH, BCL11A,
TMED10, YTHDC2, TIMP2, FLII, UBE2A, SEH1L, RER1, TPP1, HMGN4, ATAD2, CAD, RAB5C, PABPC1, TRIM28, CASP2, SLC7A8, SPCS1, SRRM1, HMGN2, RELA, RASSF7, TAGLN2, MID1IP1, HNRNPR, MRPL12,
NUCLEOLIN, TPMT, GANAB, MAP1A, EMC6, ELAVL1, CHD4, ARPC4, TRAM1, STX6, HLA-C, EIF4A1, GNA13, PTOV1, STAT5B, CBX4, MFN2, SETP4, GCOM1, CAPNS1, WNT6, RANBP9, PNO1, FBXO21, ACACA,
RHOA, TFRC, CXXC1, XAB2, G3BP2, TBC1D10B, IGF2R, ABCE1, PSME3, LOC399491, ACLY, SLC7A5, IFITM2, DDIT4, SRSF1, OGFR, SRP9, DNAH3, ASXL1, UBA1, ARRB2, HDGFL3, FKBP8, CCT2, PRPF8,
HSPA9, RPS14, KIR2DL3, LYPLA1, GRPEL1, FASN, CAPRIN1, P4HB, NUP50, DLAT, SMCHD1, MSH6, NONO, KARS1, RSRC2, SLC1A4, ARHGEF7, SET, WBP11, DBI, PPP2CA, CD3E, PPM1G, EIF5B, WIZ,
MFSD6, CEP250, LOC728825, NUDT3, NDUFAF4, HMGB1, HIP1R, YWHAQ, ACTR3, GNAQ, PRKAR1A, DDX39B, MOB4, B4GALT5, TFDP1, RANGAP1, MKI67, LUC7L2, DNAJA1, STAT6, RPS21, MIF, ZEB1, BZW1, PALM2AKAP2,
SNRPB, HSPD1, SMG7, SLC25A16, XPOT, CPNE3, PDPR, NDUFC2, KCTD20, AMD1, MT2A, NOP16, SMAD2, ATXN2L, FKBP4, STAT1, EEF1G, TMC6, QKI, TMEM259, SDAD1, RPS13, RHOBTB3, PLCXD1, KHNYN,
PFKP, CNPPD1, RPS4X, ZNF592, MYL6, LARP1, HMGB2, HGS, LOC642846, NADK, ILRUN, RTF1, SSR1, TMPO, YWHAZ, HDGF, HSPA4, PTP4A1, KPNA3, RLIM, UBXN7, SF3B1, ARF6, NOMO3, ADNP,
VAMP2, PRP4K, SLC43A3, FKBP1A, ERLIN1, LOC727787, ESD, YWHAE, GYG2, YY1, GTPBP3, BTBD2, EXTL3, BCAT1, SPPL2B, WT1, MAP2K2, SRRM2, TP53, PFN1, RTRAF, HIPK3, IPO5, CBX2, ARIH2,
GNAI2, RNF126, RBM28, CHERP, ZNF747, SRRT, PIK3R2, ARCN1, GNG10, RPS5, MAP7D1, MT1X, TLN1, MLXIP, BCR, MLLT10, PSD4, CALM2, DR1, RPS16, SRP72, TRIM27, VLDLR, EXOC5, NET1,
HMGN3, OPHN1, ISOC1, TBC1D5, GAPDH, RPL22, CDK6, CAPZB, STRN4, PMS2P1, BAG6, EXOC7, DMWD, GSK3A, CACNG4, PRRC2B, SMARCA4, ARPP19, TOMM22, MFNG, HNRNPU, SAP25, DKC1, SUPT6H, ETS1,
HYOU1, ATP5F1A, PPIF, ADISSP, ITK, FLNA, NUCB1, EPOR, OGT, KHSRP, NFRKB, SH3BGRL3, ZNF706, PRRC2C, PHGDH, HNRNPK, PKN1, USF2, MRPL3, KDM6B, ATN1, PRKCH, SQLE, CBFB, HSPA8,
NSUN5P2, CXCR4, EIF4G1, AF047245, USP7, NME4, MPV17, CDC5L, ATP6AP1, PSAT1, SRSF4, SRSF8, CLIC4, UBE2D3, TRRAP, ARF1, RAC2, TCF3, LDHB, SPOP, SMC3, RPL7, YLPM1, SLC1A5, DNAJB1,
XPO1, CFL1, PTPA, MAZ, LSM5, B3GNT2, NCDN, RUNX1, TMEM258, AGPS, DCAF7, TMX1, HLA-B, RPL30, PAX8, SPTAN1, LANCL1, MT1G, CGGBP1, SLC25A3, HMGA1, ATP13A3, ASF1B, RIPOR1, SLC17A9,
PREPL, WDR48, CBX6, SERBP1, DDX3X, LSS, MYG1, PPP2R2A, SMARCD1, PUM2, RPS27, TUBB, MT1HL1, CLTC, BBLN, AASDHPPT, PRNP, PTP4A2, TMEM14B, MVK, PRUNE1, CANX, TARDBP, CHEK1, SON,
HCLS1, ATP6V0C, MAD2L1, GEMIN4, YWHAH, RPL26, VAT1, VDAC1, S1PR4, TOP2B, TRIM25, COX8A, FADS2, CTCFL, ZNF384, SELENOT, SUPT16H, DDX46, ZFAND5, FAM120A, SSRP1, SCAMP2, 216342_X_AT, NAT10, WDR1,
DCAF15, BAP1, RPS17, EIF4E, KDELR1, RTN4, PCIF1, MCM3AP, ST13, IL2RG, ARF4, MCL1, EIF5, TGOLN2, CAND1, HIGD2A, RBM14, ZNF207, PSMD3, HNRNPA1, E2F3, TERF2IP, DTX2P1-UPK3BP1-PMS2P11, NPRL3, SYPL1,
PATZ1, SLC52A2, NUMA1, EPHB6, RPS2, LRPPRC, EIF5A, PPIA, CALM3, NDFIP1, IGHMBP2, MRPS12, DDX24, WEE1, GPX1, CD7, SF3A1, NOLC1, CEP85, NUDT21, DCTN1, NR1D1, AP1G1, PPP2R5A, ATP1A1,
ATF4, SCD, BRD7, VARS1, PKM, LY6E, SLC25A40, TUBB3, EID1, MEN1, IFITM3, SEPTIN6, CRKL, UCHL5, HK2, RPS27A, MYO18A, HNRNPUL1, DDX5, EML4, 217249_X_AT, CACTIN, ATP2A3, AQP3, NUP210,
RPL36A, SPN, HUWE1, KIR2DS4, INSIG1, FAM20B, CDC25B, ILF2, ATP1A3, IQGAP1, OPA1, PA2G4, PTPN9, UBE2K, UBA6, NKX2-5, RAB7A, INTS13, FXYD3, ZFP36L2, EIF4A2, KLHL12, TXLNA, PIP4K2B, RRBP1,
KPNA6, NDC1, MSN, FOXN3, CDK16, CTBP1, ATP5MG, ATP2A2, SH3GLB2, HNRNPH1, NIPSNAP1, HNRNPA2B1, ARHGAP33, IRF2BP1, NUP153, GM2A, DDX19A, ARMC1, MAP4, PNPLA2, RPLP1, HNRNPL, RAB11FIP3, NT5DC2, RASA4CP,
LOC100288142, DDB1, ITGA4, SREBF2, RECK, ARHGDIA, POM121C, SUB1, DDX21, RHOG, ABI2, TIMM17A, EIF4G2, RUSF1, N4BP1, GPR137, KPNB1, PAFAH1B1, ATP5F1B, FARSA, RAD21, RRP1B, MATR3, PRKCSH, NACA,
RBM25, IPO13, ACTG1, ARID1A, POLRMT, TBCB, TBL1XR1, TUBA1C, HLA-G, ATP6AP2, PRKACA, PTBP1, MYD88, LCP1, PCBP1, OTUB1, UCP2, HILPDA, MEF2A, SNU13, CD81, TCAF1, CLINT1, CDT1, HNRNPA1P10,
RPL39, MYH10, AZIN1, FLI1, LMF2, NBN, PANK3, TCTN2, GIMAP5, PARN, LDHA, PTGES2, MIR1244-2, NR3C1, CSDE1, TSPAN7, LIMS2, DAZAP2, RAB1A, LOC100093631, TRBC1, RNF208, POLR2E, NDUFAB1, LEF1,
OSBP, PTPRO, SLC25A1, SYNCRIP, RPRD2, MBNL1, PMS2P3, MTHFD2, CSNK1A1, TSR1, SLC16A1, R3HDM4, SLC39A6, PER1, PRRC2A, PITPNA, CPSF1, GLUD2, NSD2, HSP90AA1, RNPS1, MBD3, GRK2, PLAGL2, RBM39,
GAS7, AGO2, LOC100507620, ATP5MC3, PKD1P1, CLPTM1, CDV3, SH3D19, SLC25A32, ADD1, SMARCC1, USP21, MAPKAPK2, GMCL1, ATP6V1B2, CIZ1, RAB14, GSTP1, ITM2C, TAF10, TRMT5, DDX18, PRPF6, RPS26, PAK2,
WBP2, ARHGAP35, CS, HSP90AB1, ENGASE, PTGES3, NREP, SLC6A6, DCXR, YBX2, SLC29A1, FGFR1, PEX11B, ITM2B, RMND5A, UBE2J1, MCM6, TRIP13, B4GALT6, CD47, SDF4, E2F4, PPDPF, IKZF1

Set: sirolimus homo sapiens gpl96 gds2494 chdir
Study: GDS2494
